Gene set: ETS1
Organism: Homo sapiens
Source: Harmonizome dataset LINCS L1000 CMAP CRISPR Knockout Consensus Signatures
Set type: gene perturbation
Association: gene-gene associations by differential expression of gene A following perturbation of gene B
Measurement: gene expression by L1000 assay
v-ets avian erythroblastosis virus E26 oncogene homolog 1. This gene encodes a member of the ETS family of transcription factors, which are defined by the presence of a conserved ETS DNA-binding domain that recognizes the core consensus DNA sequence GGAA/T in target genes. These proteins function either as transcriptional activators or repressors of numerous genes, and are involved in stem cell development, cell senescence and death, and tumorigenesis. Alternatively spliced transcript variants encoding different isoforms have been described for this gene.[provided by RefSeq, Jul 2011] (NCBI Entrez Gene Database, 2113)
Link: https://ncbi.nlm.nih.gov/gene/2113

Increased expression (249):
MAGEA3, TNNC1, SRC, MMP12, RPS4Y1, SLN, HPGD, MYBPC1, MAGEA12, TUBB6, GSTM3, GJA1, SERPINF1, MYL1, MB, CDC20, NPR3, BAMBI, IMPA2, ACTA1, CKM, HOPX, C1QA, PRDX4, SKIC8,
S100A8, SRGN, CLGN, GSTA4, LEPR, HSD11B1, NNMT, MLF1, CXCL14, AKR1C3, CD69, MYH2, MYL2, TTN, ITM2A, KLHL41, MYOT, KRT19, TUBA1A, RPS5, ID1, SPON2, NOTCH3, PROM1, TNNC2,
SMYD3, GZMB, SPINK2, AKR7A2, PTN, HS3ST1, COL4A3, ENO2, TNNI2, HPGDS, C1QB, CSRP3, TSPAN13, LSM7, EIF1AY, TNNT1, EEF1A2, MYL11, CTSZ, POLE2, TBC1D31, BMI1, TMEM38B, TNNI1, SPINT2,
DLK1, PTGER4, HEY1, GAS1, RANBP1, PKIA, FRZB, AMPD1, SLC25A4, RNASE6, ACTN2, CADM1, AREG, ADIRF, TPM3, PPP1CB, FBLN1, PRDX2, LCP1, MYCL, MYOM2, LMNB2, KRT6A, TPM4, DCN,
CHKB, RGS2, LGR5, RAPGEF2, GUCY1A1, AMH, VAV3, UAP1, H1-0, KRT13, PDLIM5, NBL1, NFATC3, UBR7, KLF10, UPK1B, ID4, KDM5D, LY6D, SUB1, PDLIM3, SLC47A1, UBAC1, CXCL9, TIMP3,
MRTFB, G0S2, CDC45, MFAP2, HMG20B, GGH, JAG2, GUCY1B1, BATF3, PCLAF, GPX2, CPA3, ACTA2, RNASE1, SLC27A2, JPT1, SLC15A2, CHN1, RLIG1, VEGFA, ENO3, HSDL2, TSPAN7, APOC1, SLCO2A1,
TSPYL5, HMGCR, LAMP5, PBX1, ZW10, ATP2A1, HS2ST1, S100A4, USP24, ANOS1, HDHD5, C1orf54, CYP1B1, SPA17, KRT5, CD38, EGLN3, CD48, TMEM14B, PHYH, LSM5, FERMT2, DERA, ZNF652, PFDN4,
MTERF3, TNNT3, DERL1, PLAGL1, IFI27, ILF2, ATF1, SELL, RPL35, H2AC25, DSG3, PID1, LACTB2, H1-2, PIN1, AKR1C2, PSIP1, USP32P2, LXN, PLD3, LAMC1, ELN, SH3BGR, CD300A, ARID4A,
LEFTY1, PGM1, CD248, RNASEH2A, LGALS1, MYL3, COL3A1, NIPSNAP1, EFNB2, IMPDH2, HLA-DRA, DEPP1, SLCO1B3, SKP1, CHSY1, GLO1, NME5, CDH1, COMMD3, GTPBP8, STAT4, GALC, HSD17B8, GTF2A2, P2RY14,
HAS2, EXPH5, ADRA2A, CDH3, ADCY3, RAPGEFL1, NRIP3, VCAN, MPZL2, MYOZ1, RCAN1, COPS4, AMD1, S100P, HBB, COX7A2, VCAM1, SAMM50, LDB3, ADNP2, PER2, RBX1, APOD, ARFGAP3

Decreased expression (250):
ETS1, MMP1, RNF167, TLR4, EIF5A, HMOX1, DCLK1, BIK, MAFB, AMDHD2, L1CAM, ALB, MT2A, ASS1, BEX1, MMP3, PTPRK, TPP1, CXCR4, MGLL, IKBKE, MT1F, RASSF2, CITED2, PKD1P1,
XIC, CLTB, ITPKB, SYT1, ELANE, CD22, STK39, SLC7A7, MBNL2, COL9A2, FUT8, PDZK1IP1, CD9, DUSP6, LGALS3BP, SORL1, IGFBP2, MS4A1, SAT1, NRN1, SLC67A1, PHGDH, GSDME, WT1, GPRC5B,
PXDN, CHP1, PLAAT3, SWAP70, NINJ1, RNH1, PAX5, TFPI2, RNF44, MX2, HSPA6, BEX3, MT1H, SPRED2, AZGP1, SLC12A2, MT1G, ANXA5, MTF2, COL9A3, CFB, TEX10, SH3TC1, NAV2, NCF1C,
SP110, NID1, PDIA3, ACTN1, ANKRD11, ABLIM1, GPSM3, EIF5, GALNT6, BCAT1, MAX, SGK1, GRN, CDKN1A, ARHGDIB, HYOU1, PITX3, MT1E, ZMYND8, ISG20, PAPSS2, GAS7, OBSL1, ATP2A3, MT1HL1,
BID, GASK1B, CX3CL1, ALDH7A1, RFTN1, HSPA1A, KLF2, IL6ST, CEMIP, MINK1, EPHA2, ELF1, SIRPA, RGS4, TJP2, ZBTB35, EIF6, KRT18, LMO3, AZU1, CD79A, MTUS1, RAP1GAP2, MAOB, MICB,
HSPH1, TM4SF1, TRIM22, RETREG1, EIF2S3, SLC2A6, CEACAM1, MMP2, SPRY2, KCNJ16, WDR26, TES, TIMP2, MNDA, CTSA, FKBP5, ARHGAP29, LEF1, ARF3, TBC1D8, PEG10, ASNS, ECHDC1, SULT1C2, ITCH,
MYRF, PRNP, ARHGEF2, COTL1, CTSD, RAB29, PPFIBP2, PPIG, SOX9, CLU, EIF5B, AUTS2, ZYX, AP1S2, PLCXD1, NEAT1, SMAD3, PIEZO2, IFNGR1, POSTN, SOBP, PMM2, VNN1, SERPINE1, ADCY1,
GAB2, TMEFF1, DKK1, CDH2, THBS2, PIK3CD, FAR2, ANKRD10, CSRP1, GCH1, POLG2, ASPA, HPSE, SCARB2, LCK, RAB8B, MGRN1, MARCHF6, MICAL2, SEPTIN9, ASAP2, SPR, CXCR5, SH3BGRL3, SULT1A1,
AICDA, IFITM3, SLC7A1, PRTN3, HMGCS1, RAB5IF, MARCKS, SERPINA5, HIGD2A, PON3, APBB2, ZNF43, MAP4K4, TNFSF13, CLEC2D, AMOTL2, BCAS1, POLR2D, FGF2, NPIPA1, DYSF, CFP, TRIB3, GPR137B, WFDC2,
UTP3, RAPGEF5, CD72, LRP4, TCEAL2, EEIG1, DNAJC3, DEFA4, ST3GAL5, TNFRSF21, PLP1, PCP4, C21orf91, SHTN1, DKK3, PRKCA, MARCKSL1, DMXL2, EHD1, CD37, TUT7, WARS1, CEBPB, ZC3H7A, PLSCR3
